Decreased hepatitis B virus antigen surface expression ( HBsAg) of an HBV genome integrated cell in the presence of RG7834, a small molecule inhibitor of HBV replication in HepG2-NTCP1 HBV Cas9, 30 pM
Homo sapiens, BioGRID ORCS

KO of PARP10 potentiates activity of RG7834, a small molecule inhibitor of HBV replication

Cells: HepG2-NTCP1 HBV Cas9 (Hepatitis B virus genome integrated cell line)
Setup: Drug Exposure, 10 Days, 30 pM
Phenotype: response to virus
Library: CRISPRn (Helliwell, 2018) (CRISPRn, knockout, Cas9)
Format: Pool, phenotype screen
Genes scored: 19049
Analysis: RSA
Hit criterion: Score.2 (RSA) < -4.94
Study: Hyrina A (2019), PMID 31801065

Hits (1):
- PARP10 (poly(ADP-ribose) polymerase family member 10): Log2 0.68
